Gene list: MITD1
Organism: Homo sapiens
Source: Harmonizome dataset CM4AI KOLF21J CRISPRi Gene Perturbation Atlas
Set type: gene perturbation
Association: gene-gene perturbation associations by differential expression of gene A following perturbation of gene B
Measurement: gene expression by RNA-seq
MIT, microtubule interacting and transport, domain containing 1.  (NCBI Entrez Gene Database, 129531)

Increased expression (366):
ZFP57 ANKRD34A KLHL41 RPL35A LPAR5 MST1 VWF FRK ZNF703 FSCN2 RERGL FOXD1 TMEM86B GPR33 AGBL4 WNT8B TAS2R46 TMOD4 WNT2 TMEM184A PDE7B HES3 SERPINB3 RPLP1 VAX2
MAMLD1 OR3A2 C5orf46 EEF1B2 GJA3 MAGEA12 TGM5 SPDYE2B PDILT TAS2R43 TAS2R5 MCEMP1 TAS2R42 TRAF3IP3 CLCNKB ANXA13 PRSS56 ESAM IL12A CATSPER3 TMEM235 HSF4 SCRT2 AGR2 CHRD
EDAR GJB2 ZBED6 APOL1 MLC1 FGF10 RPS16 MC5R ANKRD33 KRT13 RRAD PTGFR TPSD1 PRELP BSX CABP4 PLIN1 BTN1A1 TDRD9 OR1L8 NXPH4 NXPH3 SPINT3 GSTM5 CCL4
KRT20 CAPNS2 OR4K1 PCDHB9 PCDHB8 PON1 AKR1C2 ADGRE3 KCNE4 SLC6A4 NYAP2 ZACN SGCG RNASE6 PTMA HRH4 OR5A1 NPR3 NR4A3 KIAA1755 ABCA4 TTLL9 SIGLECL1 LGR5 MUC20
B3GNT6 MYO1A ATP1A4 GRP SLC6A7 MRGPRX3 NHLRC4 KLK15 OR51M1 ABCA8 TYMP SPINK9 PKDREJ DND1 FAM177B TDRD10 CFAP100 LTK DYNLT4 TIMD4 PRM1 RNASE10 STARD6 CTRB1 CAPN8
SYNGR4 POU2AF1 TSPYL6 FBXO47 RAB40AL KLK5 PPP1R14C PRPH H3-5 CHIT1 PRR35 ITGB7 VWA7 ABCC11 SLC17A8 NT5DC4 MR1 PLA2G12B CCN6 CGB1 UGT2B15 HSPA1L C1QTNF1 APOBEC1 DNAJB13
RPL28 TFAP2A TFAP2D OR56B2 PCDHGB2 PCDHGB5 ZNF365 ODAM BHLHA9 APOH OR52N5 HGFAC OR52N4 RPL12 KCNA1 ERICH3 PSG3 GARIN6 TEX13C CELA2A CLDN23 CDK5R2 GSTT2B LHFPL7 CIMAP1D
PRR18 CIMIP2C KCNA6 DYDC1 CPNE8-AS1 NPFF CTAGE15 FNDC9 CABP1 DLEC1 UBL5 RPS15A COLEC11 RPL37 AHCTF1 CUL9 GDF15 RPS10 RPL11 MT2A KIAA1586 AHCY RPS27A DAD1 RPL37A
PLAAT3 ACAT1 RPL31 MB21D2 RPS28 FEM1A SMS KIF2A RPL36 HSPBAP1 TOMM7 RPS6 ATMIN RPLP0 DOCK3 WDR55 PPP1CC AURKAIP1 TPT1 RPS14 ALAS2 TLCD2 ZNF396 RPLP2 RPS17
TTYH3 FTL TCEAL5 TTC27 RPL23 RPL27A OTUD7B FAM107B RACK1 RPS18 DARS2 BIK EEF1A1 CCDC93 UCHL1 NRP1 COX4I1 RPS15 CYP2S1 RPS7 TUNAR MCFD2 RPS2 MYADM TRMT112
RPL5 LYPD1 EIF4A2 PTRH1 ONECUT1 RPL19 GOLT1A SET TMPRSS15 RBM17 RPL8 NEK3 CHMP5 MIF RPL13 RNF213 TNMD PGM3 ZBTB41 VPS26C RPL23A RPL14 PSMA1 PRPF6 MYL12A
RTTN RPS23 METAP2 MASP1 RPL4 SGCD RPL6 RGMB TAF5L CXCR5 SLC9C2 RPL24 DCK TUBB2B KAT14 NDUFAF3 NBPF15 SYF2 FKBP7 SCARF2 SMCO4 RPL36A RPL34 NPFFR1 ZNF322
CST3 PCNX4 GART ELAVL2 ESYT2 RBM3 SPDL1 RPL13A SS18 PYCARD SCN1B TCEA1 TMEM42 RPS19 CLGN ZNHIT6 ZNF540 DDT TMSB4X KLK13 TSTD1 RPL26 C4orf51 OCIAD2 RGPD1
ZIC3 RPL30 UBE2V2 RPS12 NAP1L2 RBM18 PABPC1 RPL39 CDK16 KANSL1L RPS8 EIF4A1 H3-3A EDNRB PQBP1 CDA TIGD1 CPNE8 MT1G TIPRL UBA52 DMRTA1 ALG9 ALDH6A1 RPS20
TJP2 GMPR2 TUBB3 LMO4 ZNF768 CERS4 TUFM S100A10 MOB4 TCERG1 RPS3A SGCZ DRAM2 LTAP1 RPS3 DDX39B

Decreased expression (188):
SLC47A1, PLA2G2A, IGFBP7, CARD14, DEUP1, RAD21L1, VEGFD, GCOM1, DUSP10, CD160, KLHL6, C11orf91, AXDND1, CTAGE9, OAZ3, FOXP2, NPIPB15, VPREB3, SAMD11, SP6, PRSS22, DNAH1, SLC28A2, C19orf84, KMO,
SERPINA11, C11orf86, KCNRG, SMIM22, OLIG1, DCST1, HOXD3, NIPAL4, CIROZ, ENPP6, PCDHAC1, SYCP1, SCNN1D, LOC114841035, RASL11A, OPTC, CCNA1, DEFB131B, AQP3, TMEM238L, LTF, KBTBD12, MRPL30, PITPNC1, OGFOD1,
TOX, BNC2, CDC27, OTOGL, PCNA, ERO1B, TRMT13, PPP2R3A, VPS50, OR2A7, GHDC, KLF5, SCLT1, CSE1L, RCAN1, TMEM117, TK2, COG5, PSENEN, IPO9, SLIT1, GNAI2, OAF, ZNF480, HS3ST4,
PCSK5, SMC1A, KCNJ10, SLC26A3, PCDHA9, IDH1, FBXO42, CAMSAP2, NABP1, NPR1, GPATCH3, FAM24B, ZC2HC1A, ULK2, FBXO16, CDK12, ADCY9, KCNK13, PRSS51, PRR19, CSTF2, GCNT7, PARP10, TP73, SLC1A2,
FRS3, CCDC12, SPATA13, OLA1, PACRG, CCDC88B, PELI3, TRAF3, RNFT2, SRSF7, HMGCR, GTPBP6, TMEM161B, TRIM28, OXCT2, MAP3K4-AS1, TCF12, TRPC4, RPS27L, NAT10, CRYAB, HIP1R, STK10, C6orf120, SCAI,
GABRA3, PPP1R7, HIPK2, SUSD5, ABHD17A, WWOX, SPPL2A, HS3ST5, SNTB2, CNOT4, COL1A1, IDI1, ADGRL1, GOLPH3, LPP, NDUFS7, SLC30A5, GDPGP1, ZNF268, LCA5, TTPAL, STAM, CCDC69, C1QTNF12, ADGRL2,
HECTD3, ARMH3, EVC2, MYOZ3, FBXO34, DOCK5, GPR39, SRSF3, PSD3, ARNT2, WDR4, SUPT6H, ABCG2, PDK1, COPG1, DDIT3, TTLL6, PHF21B, AGPAT4, CCDC194, KANSL1, PCDHGA6, BIN3, XPO4, IMPA2,
CASP8AP2, SAR1B, UBR7, NACAD, MTA3, MEAK7, TBC1D24, SLC26A5, PIK3CD, PRORP, ELMO2, ABAT, MITD1
